Set: MAP2K4 knockdown 96h HA1E
Species: Homo sapiens
Database: Enrichr library L1000 Kinase and GPCR Perturbations
Set type: genes differentially expressed after knockdown, knockout, mutation or overexpression of the named gene
Resource: https://clue.io/

Up-regulated or higher (300):
LOC100287483, TTLL5, SPG7, CDK13, TREH, PIGL, ANKRD26, KLHL35, FTH1P5, CDY1, PTGFR, TMT1A, TMSB10, SNED1, DOCK6, LMAN2, OR7C1, ITFG2, FLJ42627, GJC2, NAA40, LATS1, GOSR2, ALX3, DCHS2,
NR6A1, ABHD18, GINS4, MATN1, RPS6, KANSL3, HES2, ISOC1, KSR1, MCF2L, RHO, CDKL5, SH2D3C, EEF1AKMT2, RFXAP, ZNF460, REL, CAMP, CHM, LTC4S, RHD, TM2D1, SLC7A4, HCAR3, RPS27,
PIK3C3, NUP54, CLCN2, ZNF407, KIR2DL1, ASMTL-AS1, OBSCN, SCD, SLC6A7, CHRNE, ADTRP, PISD, CCT8L2, APOBEC3G, ASB4, LOC1720, ZNF41, LARP7, NPC1, MOGAT2, ELSPBP1, MGAT5, SLC6A6, IFNA2, IFNA6,
MACO1, ITGB1, RPS3A, TAOK2, GLP1R, BRINP2, ZNF208, H1-5, ABCC5, FZD8, MAPK4, ADAMTS20, INSL5, NR2F6, ZNF442, TSPY1, RNASEL, MCF2, DBF4B, DNAH2, UNC93A, CACNG5, CELA2A, ASIP, ABL2,
ZNF175, LMTK2, DOT1L, CYP2W1, PNLIP, PPARG, CCDC30, GPR75, CCL25, CCZ1, EPHA1, IFNA21, PSKH1, SLC68A1, DDX28, FZD9, SHANK2, PXDN, CDH3, ERC2-IT1, ANGEL1, ASMT, FOXD3, PDE3A, KLK14,
AGBL3, SIK1, RPS13, OSM, LENEP, DHX34, RNF31, PGP, DHRS7B, PIWIL1, PHAF1, JAKMIP2, ADRA1A, ANKH, DHRS11, ZNF355P, TBX1, SNHG3, HTR7, SLC12A4, CYP2B6, PKD2L1, H2AC4, STK10, UROD,
KRT19P2, OSGEP, MMACHC, MAFK, MTNR1A, LOC100131510, OR2B6, LOC100131298, TLR6, IGKV1D-8, PAX7, BTRC, CUL1, MEP1B, PTH, ADGRG3, GATB, TAF7L, HYDIN, SLC4A5, CASS4, ZNF667, HLA-C, RPL37, AGFG2,
SERINC3, FOXL1, IGHG1, AKIRIN2-AS1, PPIAL4A, CNR2, GPATCH8, DNAAF8, ZNF362, RARS2, ADARB2, SIGLEC15, TRMT44, FRMPD1, SPATA2L, H2BC11, SUPT7L, IFNA8, CCDC144A, SIGLEC8, OR10C1, SPTLC3, DGCR6L, USP49, MMP24,
DOCK3, POM121L2, CNOT4, GM2A, LOC441601, GNL3L, PRY, GTF2A1, GP5, ZNF688, SLC18A3, TTTY2, BRF1, MAGEB4, ADRB3, NCKIPSD, ZNF391, MAPK13, MADCAM1, CNTNAP3B, ULBP1, ITPR3, GSTCD, ELAC2, MFAP3,
ANKRD34C, GAS8-AS1, NOX3, TMEM212, RPL35A, LOC282997, TAS2R14, EFR3B, STEAP1, SIGLEC5, LOC100127886, PGPEP1, TRIP11, SCAND2P, CMKLR1, TEX28, FAM224A, MFN2, ATP6V1H, PCNX2, GPR135, KCNJ5, SLC39A9, ALLC, CDKL1,
FNDC3A, EDA2R, RPS27A, KIAA1654, FAF2, ZNRF4, ADCY9, KLHL22, SIRT5, LPAR2, FLJ21369, N4BP2L2-IT2, ZNF614, COQ8A, CHAT, PLCB2, MINDY2, PDE7B, WNT7A, HOXA4, ZNF576, ID2, TPT1, ZCCHC14, GSTM5,
SLC25A46, BTN2A3P, KCNH4, AP4S1, ELP6, FAM66D, FKBP15, COX10, CEP250, TNR, GLI3, DDX41, PRKD3, ALDOAP2, TCFL5, FFAR3, KMT2D, PSD4, DYM, RNF34, OR3A3, RREB1, P2RX3, TM9SF4, RAP1A

Down-regulated or lower (300):
STRADA, PYGO1, DKC1, EIF5A2, BRAF, EFCAB6, XRCC4, PLEKHA5, PPIB, HMGXB3, TUBB6, POU6F1, CHRNB1, GAN, LHCGR, PROCR, IL23A, LYZL6, CILK1, COLQ, PUM3, PPY2P, DARS2, YOD1, ARMC7,
SHBG, RTN4, HGH1, SPP2, TDRD7, VPS4A, ARMC8, NDUFAF5, CCN1, NT5E, DSTYK, CALCR, STK3, ARL8B, KCNA3, TCP11L1, TRAP1, FKBP4, RHBDL1, CAMSAP1, SBSPON, IRGC, CLCN1, MBD3, SYNGR4,
FBRS, TOMM40, ERICH1, GCGR, CHRDL1, LRP1, GEMIN2, FGB, ATF5, SNX4, UTP18, CDKN2B, HTR1D, TMEM222, ADAM20, DCAF15, ACKR2, ST3GAL4, OR1G1, PLA2G3, TBCE, INVS, ADAMTS2, SMG9, RARB,
BBS7, CLSTN3, ZAP70, IRGQ, AAGAB, YBX3, TRPM3, YIPF1, XRCC6, MYO5A, EGOT, SLC25A16, RPL13P5, INTS15, ELK4, FAM174C, HMGB1, FTCD, KAT8, RCAN3, DDX43, KIF23, PSMD5, MAPK1IP1L, ACHE,
LRTM1, HDAC6, PRM1, VWA8, TAFAZZIN, GRINA, LHB, POMT1, TEX11, MAP3K6, PPP2R1B, PIN1, LOC100134713, PADI1, SLC25A22, GNAI1, ALG8, ZNF639, DHX57, ACTG2, CCDC134, OSGIN2, VCAN, TUSC2, FAM204A,
NACA, EPB41L4A-DT, JUND, PHF8, CATSPERG, NAGA, CRCP, NAA35, R3HDM2, PTPN6, CEP97, LIME1, H2AX, HGD, MIOS, TRIP4, FOXM1, APOL2, GLRX3, TRADD, BMP10, NOL6, PON1, GLUD2, GOLIM4,
ZNF384, SNAPC4, ZNF35, NF2, PPP4R3B, BCAS4, ZNF234, CDC25C, MAGEH1, XCR1, CCKAR, HOXC5, SULT4A1, CUEDC2, ADAMTS9, SMIM2, IKZF4, DDX47, PDE1C, RAD51, AMMECR1, DOCK9, RPL10, SDHAF3, ARID5A,
DDX18, IL12B, SNRPA1, NPHP1, LARGE1, NHERF4, CAMKK2, GALK2, GAS2L1, TUBG2, TBC1D10B, ANXA2, COIL, DPYSL4, ADPRH, KCNC3, KRT85, INTS7, NSL1, NCS1, SCGB1D2, TMLHE, EHHADH, RALGAPA1, KDM4D,
SRRT, GNRH2, ASIC3, INPP5K, CFB, SSTR1, ACADSB, MEF2D, CYP7B1, MRPL28, LGALS1, SRF, NUSAP1, CAPN10, ITIH4, BMAL2, EXOSC2, SP2, PDHB, HOXC4, RUNX2, THUMPD2, SMAD9, LINC00312, TUBB3,
TRBV10-2, TRD, KRT81, EXOC6B, TCF20, CRYGB, NIP7, DESI1, RAN, NRF1, POGLUT1, PHF1, SPC25, POLG, DLG1, TAGLN, NIN, RAB27A, TRIM17, AGO1, CDK1, GNAS, ZNF174, GABRQ, ILF3,
KPNA1, SLC22A8, CLSTN1, BLVRA, PCIF1, CACNG1, UNC45A, USP46, TXNRD2, SSBP1, ANXA2P3, CLASP2, DNAJC28, ENPP4, LLGL2, KCNH1, SLC2A2, CDC25B, CACTIN, MELTF, STX2, HLA-DRB6, PA2G4, MATCAP2, URB2,
OAZ3, FBXO22, ZNF185, WNT6, LPAL2, GNAT3, STK38, ADSL, COL19A1, RRP7A, CLPX, FAM149B1, NME1, C2CD2L, SH2D1A, AUNIP, CAPN11, FILIP1L, AFM, CYP20A1, VPS33B, FBXL5, ABCG4, C9, SYNGR3
